# LJP005 MCF7 24H-withaferin-a-10

Organism: Homo sapiens
Source: Enrichr library LINCS L1000 Chem Pert
Set type: genes differentially expressed after treatment with a drug or compound
Resource: https://clue.io/

Up-regulated or higher (87):
- ADGRE5 (adhesion G protein-coupled receptor E5)
- ADM (adrenomedullin)
- AOC1 (amine oxidase copper containing 1)
- ARC (activity regulated cytoskeleton associated protein)
- ATF3 (activating transcription factor 3)
- BAG3 (BAG cochaperone 3)
- CCN1 (cellular communication network factor 1)
- CCN2 (cellular communication network factor 2)
- CITED2 (Cbp/p300 interacting transactivator with ED-rich tail 2)
- COL9A3 (collagen type IX alpha 3 chain)
- COTL1 (coactosin like F-actin binding protein 1)
- CSRP2 (cysteine and glycine rich protein 2)
- CXCL2 (C-X-C motif chemokine ligand 2)
- DDIT3 (DNA damage inducible transcript 3)
- DNAJB1 (DnaJ heat shock protein family (Hsp40) member B1)
- DUSP1 (dual specificity phosphatase 1)
- DUSP5 (dual specificity phosphatase 5)
- EFNB2 (ephrin B2)
- EGR1 (early growth response 1)
- EGR2 (early growth response 2)
- FABP1 (fatty acid binding protein 1)
- FHL2 (four and a half LIM domains 2)
- FOLR1 (folate receptor alpha)
- FOS (Fos proto-oncogene, AP-1 transcription factor subunit)
- FOSB (FosB proto-oncogene, AP-1 transcription factor subunit)
- FOSL1 (FOS like 1, AP-1 transcription factor subunit)
- FOXD1 (forkhead box D1)
- GADD45A (growth arrest and DNA damage inducible alpha)
- GADD45B (growth arrest and DNA damage inducible beta)
- GEM (GTP binding protein overexpressed in skeletal muscle)
- GPX3 (glutathione peroxidase 3)
- GSTM3 (glutathione S-transferase mu 3)
- H2BC8 (H2B clustered histone 8)
- HBEGF (heparin binding EGF like growth factor)
- HERPUD1 (homocysteine inducible ER protein with ubiquitin like domain 1)
- HLA-DQA1 (major histocompatibility complex, class II, DQ alpha 1)
- HLA-DQB1 (major histocompatibility complex, class II, DQ beta 1)
- HMOX1 (heme oxygenase 1)
- HSPA1A (heat shock protein family A (Hsp70) member 1A)
- HSPA6 (heat shock protein family A (Hsp70) member 6)
- IER2 (immediate early response 2)
- IER5 (immediate early response 5)
- IGFBP7 (insulin like growth factor binding protein 7)
- IGHD (immunoglobulin heavy constant delta)
- IGHM (immunoglobulin heavy constant mu)
- IGKC (immunoglobulin kappa constant)
- IGKV1-5 (immunoglobulin kappa variable 1-5)
- IGL (immunoglobulin lambda locus)
- IGLJ3 (immunoglobulin lambda joining 3)
- JMJD6 (jumonji domain containing 6, arginine demethylase and lysine hydroxylase)
- JUN (Jun proto-oncogene, AP-1 transcription factor subunit)
- JUNB (JunB proto-oncogene, AP-1 transcription factor subunit)
- KCTD5 (potassium channel tetramerization domain containing 5)
- KDM3A (lysine demethylase 3A)
- KLF2 (KLF transcription factor 2)
- KLF4 (KLF transcription factor 4)
- LDLR (low density lipoprotein receptor)
- LEF1 (lymphoid enhancer binding factor 1)
- LGALS4 (galectin 4)
- MAFF (MAF bZIP transcription factor F)
- MAGEA3 (MAGE family member A3)
- MAP1LC3B (microtubule associated protein 1 light chain 3 beta)
- MAP3K14 (mitogen-activated protein kinase kinase kinase 14)
- MGLL (monoglyceride lipase)
- MT1X (metallothionein 1X)
- NDRG1 (N-myc downstream regulated 1)
- NR4A1 (nuclear receptor subfamily 4 group A member 1)
- NR4A2 (nuclear receptor subfamily 4 group A member 2)
- NT5E (5'-nucleotidase ecto)
- PHLDA1 (pleckstrin homology like domain family A member 1)
- PHLDA2 (pleckstrin homology like domain family A member 2)
- PPP1R15A (protein phosphatase 1 regulatory subunit 15A)
- RBP1 (retinol binding protein 1)
- RCAN1 (regulator of calcineurin 1)
- RGS1 (regulator of G protein signaling 1)
- RND3 (Rho family GTPase 3)
- SEL1L3 (SEL1L family member 3)
- SFN (stratifin)
- SIK1 (salt inducible kinase 1)
- SLC20A1 (solute carrier family 20 member 1)
- SNX11 (sorting nexin 11)
- SOX9 (SRY-box transcription factor 9)
- TFF3 (trefoil factor 3)
- TGFA (transforming growth factor alpha)
- TMEM45A (transmembrane protein 45A)
- TSPAN8 (tetraspanin 8)
- ZFP36 (ZFP36 zinc finger CCCH-type)

Down-regulated or lower (57):
TNFSF10, HNMT, GATA3, TRIM22, LBR, NFKBIA, DCLK1, S100A8, SACM1L, YME1L1, MYOF, ATMIN, TMX1, LUM, SMAD1, ADD3, KLHL9, ZNF146, KRT19, IFNGR1, KRT7, DYNLT3, VCAN, TSPYL5, NPY1R,
CCNA2, NRIP1, FOXA1, TOP2A, SPTLC1, NAT1, SVIL, SOX4, MRTFB, CA12, CXCL14, IARS2, BCL6, HEATR1, GABRP, PDGFRL, C3, HLA-DQA1, NOL11, ADAM10, DCPH1, GCLC, FZD6, ESR1, CSTA,
DCK, GJA1, SLC39A6, NNT, TACSTD2, TBC1D9, ZDHHC6
